# CRCGN015_MCF10A_48H:M18

Organism: Homo sapiens
Source: Harmonizome dataset Carcinogenome Chemical Perturbation Carcinogenicity Signatures
Set type: small molecule perturbation
Association: gene-small molecule perturbation associations by differential expression of gene following small molecule perturbation
Measurement: gene expression by L1000 assay

cadmium chloride 11.14 um perturbation at 48 h in MCF10A (Carcinogenome)

Increased expression (4):
HMOX1, GRWD1, TOMM34, JUN

Decreased expression (5):
- VDAC1 (voltage dependent anion channel 1)
- PSMD10 (proteasome 26S subunit, non-ATPase 10)
- HEATR1 (HEAT repeat containing 1)
- SIL1 (SIL1 nucleotide exchange factor)
- TM9SF3 (transmembrane 9 superfamily member 3)
